# BF-79-GG96_1uM

Organism: Homo sapiens
Source: Harmonizome dataset NIBR DRUG-seq U2OS MoA Box Gene Expression Profiles
Set type: drug perturbation
Association: gene-drug perturbation associations by differential expression of gene following drug perturbation
Measurement: gene expression by RNA-seq

Dose=1uM, Idebenone, Antioxidants;Calcium Channel Modulators targeting CACNA1A, CACNA1B, CACNA1C, CACNA1D, CACNA1E, CACNA1F, CACNA1S, CACNB2, CACNB4, CACNG1, CACNA1I, CACNA1H, CACNA1G, CACNA2D2, CACNG3, CACNG2, CACNG5, CACNA2D3, CACNG8, CACNA2D4 (Novartis, 3686)

Increased expression (127):
- MYL6 (myosin light chain 6)
- SQSTM1 (sequestosome 1)
- RRP9 (ribosomal RNA processing 9, U3 small nucleolar RNA binding protein)
- ITM2C (integral membrane protein 2C)
- SSC4D (scavenger receptor cysteine rich family member with 4 domains)
- RPL37A (ribosomal protein L37a)
- RABAC1 (Rab acceptor 1)
- NPC2 (NPC intracellular cholesterol transporter 2)
- PDLIM4 (PDZ and LIM domain 4)
- UBXN1 (UBX domain protein 1)
- IFI30 (IFI30 lysosomal thiol reductase)
- CTSB (cathepsin B)
- PDXK (pyridoxal kinase)
- FTL (ferritin light chain)
- MVP (major vault protein)
- SFTPA2 (surfactant protein A2)
- COX8A (cytochrome c oxidase subunit 8A)
- DDAH2 (DDAH family member 2, ADMA-independent)
- GRN (granulin precursor)
- CLTA (clathrin light chain A)
- HS1BP3 (HCLS1 binding protein 3)
- FAM50A (family with sequence similarity 50 member A)
- HSPB1 (heat shock protein family B (small) member 1)
- AMDHD2 (amidohydrolase domain containing 2)
- GALE (UDP-galactose-4-epimerase)
- LAMTOR4 (late endosomal/lysosomal adaptor, MAPK and MTOR activator 4)
- RPS3 (ribosomal protein S3)
- ATOX1 (antioxidant 1 copper chaperone)
- GNPDA1 (glucosamine-6-phosphate deaminase 1)
- EGFL7 (EGF like domain multiple 7)
- MPG (N-methylpurine DNA glycosylase)
- EIF5AL1 (eukaryotic translation initiation factor 5A like 1)
- CTSA (cathepsin A)
- ST3GAL4 (ST3 beta-galactoside alpha-2,3-sialyltransferase 4)
- VPS28 (VPS28 subunit of ESCRT-I)
- LAMP1 (lysosome associated membrane protein 1)
- SPNS1 (SPNS lysolipid transporter 1, lysophospholipid)
- SNX8 (sorting nexin 8)
- TRMT112 (tRNA methyltransferase activator subunit 11-2)
- SLC52A2 (solute carrier family 52 member 2)
- TUFM (Tu translation elongation factor, mitochondrial)
- CCL3 (C-C motif chemokine ligand 3)
- HEXA (hexosaminidase subunit alpha)
- HAGHL (hydroxyacylglutathione hydrolase like)
- FASN (fatty acid synthase)
- COMMD4 (COMM domain containing 4)
- TMEM147 (transmembrane protein 147)
- SCAMP3 (secretory carrier membrane protein 3)
- ABHD16A (abhydrolase domain containing 16A, phospholipase)
- CHMP6 (charged multivesicular body protein 6)
- BSG (basigin (Ok blood group))
- HTR3A (5-hydroxytryptamine receptor 3A)
- QPRT (quinolinate phosphoribosyltransferase)
- DHCR7 (7-dehydrocholesterol reductase)
- TNNI3 (troponin I3, cardiac type)
- PPP4C (protein phosphatase 4 catalytic subunit)
- GAPDH (glyceraldehyde-3-phosphate dehydrogenase)
- HSD17B14 (hydroxysteroid 17-beta dehydrogenase 14)
- CRYAB (crystallin alpha B)
- ASPSCR1 (ASPSCR1 tether for SLC2A4, UBX domain containing)
- GPNMB (glycoprotein nmb)
- VAT1 (vesicle amine transport 1)
- BCAR1 (BCAR1 scaffold protein, Cas family member)
- CTSD (cathepsin D)
- TOM1 (target of myb1 membrane trafficking protein)
- DCDC2C (doublecortin domain containing 2C)
- RNASEK (ribonuclease K)
- NDUFA3 (NADH:ubiquinone oxidoreductase subunit A3)
- AVPI1 (arginine vasopressin induced 1)
- LRP10 (LDL receptor related protein 10)
- TUBB (tubulin beta class I)
- NAGLU (N-acetyl-alpha-glucosaminidase)
- FAAP20 (FA core complex associated protein 20)
- MYL2 (myosin light chain 2)
- S100A6 (S100 calcium binding protein A6)
- TIMM44 (translocase of inner mitochondrial membrane 44)
- ASAH1 (N-acylsphingosine amidohydrolase 1)
- FADS2 (fatty acid desaturase 2)
- HSD17B10 (hydroxysteroid 17-beta dehydrogenase 10)
- CTSL (cathepsin L)
- UPP1 (uridine phosphorylase 1)
- RPN1 (ribophorin I)
- PRR11 (proline rich 11)
- GAMT (guanidinoacetate N-methyltransferase)
- LAGE3 (L antigen family member 3)
- URGCP-MRPS24 (URGCP-MRPS24 readthrough)
- PLXNB2 (plexin B2)
- ATP6V0B (ATPase H+ transporting V0 subunit b)
- NUDT1 (nudix hydrolase 1)
- SNRPB (small nuclear ribonucleoprotein polypeptides B and B1)
- IFITM2 (interferon induced transmembrane protein 2)
- MSRB1 (methionine sulfoxide reductase B1)
- VAC14 (VAC14 component of PIKFYVE complex)
- BLVRB (biliverdin reductase B)
- CALR (calreticulin)
- LSR (lipolysis stimulated lipoprotein receptor)
- AP5Z1 (adaptor related protein complex 5 subunit zeta 1)
- SCAND1 (SCAN domain containing 1)
- SMAD5 (SMAD family member 5)
- INTS11 (integrator complex subunit 11)
- NDUFB10 (NADH:ubiquinone oxidoreductase subunit B10)
- PCYT2 (phosphate cytidylyltransferase 2, ethanolamine)
- SLC6A8 (solute carrier family 6 member 8)
- ARC (activity regulated cytoskeleton associated protein)
- NUDT14 (nudix hydrolase 14)
- LINC02762 (long independently transcribed non-coding RNA 2762)
- TRIP6 (thyroid hormone receptor interactor 6)
- TIMMDC1 (translocase of inner mitochondrial membrane domain containing 1)
- VPS16 (VPS16 core subunit of CORVET and HOPS complexes)
- KIFC3 (kinesin family member C3)
- UAP1L1 (UDP-N-acetylglucosamine pyrophosphorylase 1 like 1)
- PLEKHF1 (pleckstrin homology and FYVE domain containing 1)
- SLC29A4 (solute carrier family 29 member 4)
- MROH1 (maestro heat like repeat family member 1)
- OGFR (opioid growth factor receptor)
- PYCR1 (pyrroline-5-carboxylate reductase 1)
- DNPH1 (2'-deoxynucleoside 5'-phosphate N-hydrolase 1)
- HMGA1 (high mobility group AT-hook 1)
- CIB1 (calcium and integrin binding 1)
- LGALS3BP (galectin 3 binding protein)
- PLA2G4C (phospholipase A2 group IVC)
- MAP2K2 (mitogen-activated protein kinase kinase 2)
- ATP6V0D1 (ATPase H+ transporting V0 subunit d1)
- EMP3 (epithelial membrane protein 3 (MAM blood group))
- MAF1 (MAF1 negative regulator of RNA polymerase III)
- RIPOR1 (RHO family interacting cell polarization regulator 1)
- GRINA (glutamate ionotropic receptor NMDA type subunit associated protein 1)

Decreased expression (184):
EIF1, RRM2, RPL9, TPT1, S100A10, TMSB10, BUB3, STMN1, RPS3A, GRSF1, TPM1, RPL23, RPS8, GHITM, RCN1, PCLAF, DHRS2, RPS13, LDHA, SDHD, PCCB, NR1H3, TYMS, EIF4G2, SFXN2,
CAV1, CALM2, RPS6, TMEM254, CYCS, RPS12, TPI1, RPL27A, TRA2B, BIRC5, USP42, CEP57, TMEM263, ARPP19, HNRNPC, MB21D2, USP14, RPS20, VRK2, FOXK1, DCUN1D5, ID1, RPS27A, ING1, RANBP2,
SPC25, CDK2AP1, UBXN2B, NDUFB5, RPL11, COPS8, PPA1, APOBEC3B, CREM, NUP107, FNBP1, RAN, XPOT, CDC42EP3, RPS17, CFL2, RTKN2, TSG101, PUM2, ESCO2, ERH, NIP7, RPS4X, ZDHHC4, UBE2T,
SPTLC2, HSP90AA1, MTHFD2, PPP1R8, TUBA1B, PSMA4, GNB4, PET117, CKS1B, MDH2, MCFD2, PRDX3, RAB5IF, RPS23, RHEB, YWHAQ, SNAPC5, ISCU, CNBP, C18orf32, NPM1, JAZF1, OSTC, TAF9, TMEM106C,
ELOVL5, API5, ZC3H7A, VIM, PDCD2, PCDHB11, PRKD3, POLR2M, NRG1, UBE2D3, ZC3H15, UBQLN1, ETFA, LSM5, ATP5PB, EFHC1, RAVER2, SH3BGRL, STARD7, PPP1CC, DCLRE1B, TOMM5, PITPNA, ZNF410, RPL32,
EEF1A1, TMPO, C12orf75, MYCBP, ALDH18A1, STT3B, INCENP, SRP14, GINS3, CUL1, EIF3E, RSL24D1, NUF2, MTREX, SDC2, HIC2, CHMP5, RBSN, SRFBP1, SAYSD1, MRPS18C, MXD1, TEAD1, RPL22, OLA1,
EID1, RPS24, PTGES3, CFH, PGK1, SUMO2, C1QBP, NPM3, FBXO11, PAICS, MCCC1, HOXB3, PPP2CA, PSMD14, CLPTM1L, FBXO28, PXMP2, KANK1, SPRED1, YWHAZ, STAU2, KIF11, FMR1, DUT, NCBP2AS2,
TXNL4A, NDUFB2, METTL5, CTPS1, UBE2G1, TRAM1, NAIF1, GTF2E2, ARHGAP11A

Link: https://pubchem.ncbi.nlm.nih.gov/compound/3686
